# dicoumarol-3766

Organism: Homo sapiens
Source: Harmonizome dataset CMAP Signatures of Differentially Expressed Genes for Small Molecules
Set type: small molecule perturbation
Association: gene-small molecule associations by differential expression of gene following small molecule perturbation
Measurement: gene expression by microarray

Increased expression (99):
- ABCG4 (ATP binding cassette subfamily G member 4)
- ADCK2 (aarF domain containing kinase 2)
- ADGRG1 (adhesion G protein-coupled receptor G1)
- AIPL1 (AIP like 1 HSP90 co-chaperone)
- ALPP (alkaline phosphatase, placental)
- AP2A2 (adaptor related protein complex 2 subunit alpha 2)
- ATP2B2 (ATPase plasma membrane Ca2+ transporting 2)
- ATP9B (ATPase phospholipid transporting 9B)
- BBC3 (BCL2 binding component 3)
- CD1E (CD1e molecule)
- CD40 (CD40 molecule)
- CFAP410 (cilia and flagella associated protein 410)
- CHAT (choline O-acetyltransferase)
- CHST5 (carbohydrate sulfotransferase 5)
- CLEC4E (C-type lectin domain family 4 member E)
- COL4A4 (collagen type IV alpha 4 chain)
- CSF2 (colony stimulating factor 2)
- CYP2A6 (cytochrome P450 family 2 subfamily A member 6)
- DIRAS3 (DIRAS family GTPase 3)
- DOK1 (docking protein 1)
- DPF1 (double PHD fingers 1)
- EFNB3 (ephrin B3)
- EMID1 (EMI domain containing 1)
- ERN1 (endoplasmic reticulum to nucleus signaling 1)
- FGB (fibrinogen beta chain)
- GABARAPL3 (GABA type A receptor associated protein like 3 (pseudogene))
- GBP1 (guanylate binding protein 1)
- GIMAP6 (GTPase, IMAP family member 6)
- GNL3LP1 (G protein nucleolar 3 like pseudogene 1)
- GPD1 (glycerol-3-phosphate dehydrogenase 1)
- GRM1 (glutamate metabotropic receptor 1)
- HBB (hemoglobin subunit beta)
- HEMK1 (HemK methyltransferase 1, mitochondrial release factors N(5)-glutamine)
- HSPB7 (heat shock protein family B (small) member 7)
- IFNA2 (interferon alpha 2)
- ING4 (inhibitor of growth family member 4)
- KCNAB1 (potassium voltage-gated channel subfamily A regulatory beta subunit 1)
- KIAA0319L (KIAA0319 like)
- KIT (KIT proto-oncogene, receptor tyrosine kinase)
- KLF13 (KLF transcription factor 13)
- KLF6 (KLF transcription factor 6)
- KLHL25 (kelch like family member 25)
- LMO1 (LIM domain only 1)
- LPCAT4 (lysophosphatidylcholine acyltransferase 4)
- MAF (MAF bZIP transcription factor)
- MAPK14 (mitogen-activated protein kinase 14)
- MEGF8 (multiple EGF like domains 8)
- MIR9-1HG (MIR9-1 host gene)
- MMP11 (matrix metallopeptidase 11)
- MUC6 (mucin 6, oligomeric mucus/gel-forming (gene/pseudogene))
- MYBPC3 (myosin binding protein C3)
- MYL11 (myosin light chain 11)
- MYOZ3 (myozenin 3)
- NDRG2 (NDRG family member 2)
- NPR1 (natriuretic peptide receptor 1)
- NR1I2 (nuclear receptor subfamily 1 group I member 2)
- NR2E3 (nuclear receptor subfamily 2 group E member 3)
- NR4A3 (nuclear receptor subfamily 4 group A member 3)
- NTRK1 (neurotrophic receptor tyrosine kinase 1)
- P2RY11 (purinergic receptor P2Y11)
- PARVA (parvin alpha)
- PCDHB13 (protocadherin beta 13)
- PDC (phosducin)
- PKD1L1-AS1 (PKD1L1 antisense RNA 1)
- PNMA8A (PNMA family member 8A)
- POM121L2 (POM121 transmembrane nucleoporin like 2)
- PRKACA (protein kinase cAMP-activated catalytic subunit alpha)
- PRSS50 (serine protease 50)
- PSMD5 (proteasome 26S subunit, non-ATPase 5)
- RAMP2 (receptor activity modifying protein 2)
- REM1 (RRAD and GEM like GTPase 1)
- RNGTT (RNA guanylyltransferase and 5'-phosphatase)
- RPRM (reprimo, TP53 dependent G2 arrest mediator homolog)
- RS1 (retinoschisin 1)
- RSU1 (Ras suppressor protein 1)
- RUNX1 (RUNX family transcription factor 1)
- RYR1 (ryanodine receptor 1)
- SCLY (selenocysteine lyase)
- SKIL (SKI like proto-oncogene)
- SLAMF7 (SLAM family member 7)
- SLC2A11 (solute carrier family 2 member 11)
- SLC44A1 (solute carrier family 44 member 1)
- SLIT3 (slit guidance ligand 3)
- SNCA (synuclein alpha)
- SOS2 (SOS Ras/Rho guanine nucleotide exchange factor 2)
- SPRR1A (small proline rich protein 1A)
- STAT4 (signal transducer and activator of transcription 4)
- TAF6L (TATA-box binding protein associated factor 6 like)
- TGM4 (transglutaminase 4)
- THAP3 (THAP domain containing 3)
- THY1 (Thy-1 cell surface antigen)
- TNFSF10 (TNF superfamily member 10)
- TRIM3 (tripartite motif containing 3)
- UBA7 (ubiquitin like modifier activating enzyme 7)
- UTP14A (UTP14A small subunit processome component)
- VCX2 (variable charge X-linked 2)
- ZFP64 (ZFP64 zinc finger protein)
- ZNF440 (zinc finger protein 440)
- ZNF471 (zinc finger protein 471)

Decreased expression (96):
- SPATA7 (spermatogenesis associated 7)
- RNF122 (ring finger protein 122)
- CBX8 (chromobox 8)
- LRRK1 (leucine rich repeat kinase 1)
- PTPRU (protein tyrosine phosphatase receptor type U)
- HOXA7 (homeobox A7)
- CYP39A1 (cytochrome P450 family 39 subfamily A member 1)
- ATP6V1G2 (ATPase H+ transporting V1 subunit G2)
- LRRC61 (leucine rich repeat containing 61)
- PMCH (pro-melanin concentrating hormone)
- OSGIN1 (oxidative stress induced growth inhibitor 1)
- LOC202181
- S1PR1 (sphingosine-1-phosphate receptor 1)
- NOL12 (nucleolar protein 12)
- LPAR3 (lysophosphatidic acid receptor 3)
- HROB (homologous recombination factor with OB-fold)
- CHAC1 (ChaC glutathione specific gamma-glutamylcyclotransferase 1)
- ERMAP (erythroblast membrane associated protein (Scianna blood group))
- TNS2 (tensin 2)
- TNRC6B (trinucleotide repeat containing adaptor 6B)
- SCAI (suppressor of cancer cell invasion)
- ZNF862 (zinc finger protein 862)
- LINC00472 (long independently transcribed non-coding RNA 472)
- BIRC3 (baculoviral IAP repeat containing 3)
- NOCT (nocturnin)
- STX1A (syntaxin 1A)
- KCTD20 (potassium channel tetramerization domain containing 20)
- RPL10L (ribosomal protein L10 like)
- GK3 (glycerol kinase 3)
- LDAF1 (lipid droplet assembly factor 1)
- PIN1P1 (peptidylprolyl cis/trans isomerase, NIMA-interacting 1 pseudogene 1)
- POLL (DNA polymerase lambda)
- ZNF408 (zinc finger protein 408)
- ZFP30 (ZFP30 zinc finger protein)
- BACH2 (BACH transcriptional regulator 2)
- PLA2G15 (phospholipase A2 group XV)
- MXRA8 (matrix remodeling associated 8)
- VLDLR (very low density lipoprotein receptor)
- PLEKHB1 (pleckstrin homology domain containing B1)
- APBB1 (amyloid beta precursor protein binding family B member 1)
- UNC119 (unc-119 lipid binding chaperone)
- SLC4A8 (solute carrier family 4 member 8)
- EDN1 (endothelin 1)
- GNG7 (G protein subunit gamma 7)
- ITPKA (inositol-trisphosphate 3-kinase A)
- TRAC (T cell receptor alpha constant)
- FBXL7 (F-box and leucine rich repeat protein 7)
- H2AC14 (H2A clustered histone 14)
- NOD1 (nucleotide binding oligomerization domain containing 1)
- DGCR11 (DiGeorge syndrome critical region gene 11)
- SOX12 (SRY-box transcription factor 12)
- ANXA2P1 (annexin A2 pseudogene 1)
- ACTR8 (actin related protein 8)
- SLC3A1 (solute carrier family 3 member 1)
- ADAP2 (ArfGAP with dual PH domains 2)
- F3 (coagulation factor III, tissue factor)
- NME5 (NME/NM23 family member 5)
- ZNF286A (zinc finger protein 286A)
- RNF19A (ring finger protein 19A, RBR E3 ubiquitin protein ligase)
- INO80D (INO80 complex subunit D)
- NUP62CL (nucleoporin 62 C-terminal like)
- GMPR (guanosine monophosphate reductase)
- CXCL2 (C-X-C motif chemokine ligand 2)
- GTF2A1 (general transcription factor IIA subunit 1)
- IL22 (interleukin 22)
- SERPINI1 (serpin family I member 1)
- SCGB2A2 (secretoglobin family 2A member 2)
- NECTIN2 (nectin cell adhesion molecule 2)
- PLXNB3 (plexin B3)
- LSM14B (LSM family member 14B)
- NYNRIN (NYN domain and retroviral integrase containing)
- CABYR (calcium binding tyrosine phosphorylation regulated)
- VGLL3 (vestigial like family member 3)
- TRAIP (TRAF interacting protein)
- KCNJ2 (potassium inwardly rectifying channel subfamily J member 2)
- ABL2 (ABL proto-oncogene 2, non-receptor tyrosine kinase)
- PCOTH (prostate and testis expressed opposite C1QTNF9B and MIPEP)
- CWH43 (cell wall biogenesis 43 C-terminal homolog)
- ARHGEF1 (Rho guanine nucleotide exchange factor 1)
- AOC2 (amine oxidase copper containing 2)
- LYPLA2P1 (LYPLA2 pseudogene 1)
- NEK11 (NIMA related kinase 11)
- LMNB1 (lamin B1)
- MFSD11 (major facilitator superfamily domain containing 11)
- ACSS3 (acyl-CoA synthetase short chain family member 3)
- PLPPR1 (phospholipid phosphatase related 1)
- KDM7A (lysine demethylase 7A)
- RSPH14 (radial spoke head 14 homolog)
- HMGB3P1 (high mobility group box 3 pseudogene 1)
- CCDC88C (coiled-coil and HOOK domain protein 88C)
- ZNF10 (zinc finger protein 10)
- YIF1B (Yip1 interacting factor homolog B, membrane trafficking protein)
- SULT2B1 (sulfotransferase family 2B member 1)
- AFAP1 (actin filament associated protein 1)
- PDPR (pyruvate dehydrogenase phosphatase regulatory subunit)
- PLEKHG6 (pleckstrin homology and RhoGEF domain containing G6)
